Organism: Homo sapiens
Source: Enrichr library LINCS L1000 Chem Pert
Set type: genes differentially expressed after treatment with a drug or compound
Resource: https://clue.io/

Up-regulated or higher (42):
ABI2, ACKR4, AGRN, APOE, ARID5B, ASGR2, BAZ2A, BCKDHB, BTF3P11, BUB1, CACNA1F, CAPN10, CBLL1, CCND2, CFAP298, COX7C, DECR2, EI24, FAM90A1, GADD45A, GATD3, GNAQ, GOLGA1, ITGA7, ITIH4,
KAZN, KCNQ1, LILRB3, NOTCH1, NPM1, NR0B2, NRF1, PNP, PPP6R1, PTGES, RAD50, SKP1, SORBS3, TAF1A, TGFB2, TNK2, ZNF512B

Down-regulated or lower (39):
- ABHD2 (abhydrolase domain containing 2, acylglycerol lipase)
- AGFG2 (ArfGAP with FG repeats 2)
- AKR1C1 (aldo-keto reductase family 1 member C1)
- ALPK3 (alpha kinase 3)
- ALX3 (ALX homeobox 3)
- AMIGO2 (adhesion molecule with Ig like domain 2)
- AMMECR1 (AMMECR nuclear protein 1)
- ARHGAP25 (Rho GTPase activating protein 25)
- ATP6V1D (ATPase H+ transporting V1 subunit D)
- CACNA1I (calcium voltage-gated channel subunit alpha1 I)
- CACNB1 (calcium voltage-gated channel auxiliary subunit beta 1)
- CCL5 (C-C motif chemokine ligand 5)
- CLN5 (CLN5 lysosomal BMP synthase)
- CRB1 (crumbs cell polarity complex component 1)
- DPP6 (dipeptidyl peptidase like 6)
- EHMT1 (euchromatic histone lysine methyltransferase 1)
- FADS3 (fatty acid desaturase 3)
- FGFR2 (fibroblast growth factor receptor 2)
- GATA2 (GATA binding protein 2)
- GATA3 (GATA binding protein 3)
- GJD2 (gap junction protein delta 2)
- HLA-DMA (major histocompatibility complex, class II, DM alpha)
- HRH3 (histamine receptor H3)
- IKBKE (inhibitor of nuclear factor kappa B kinase subunit epsilon)
- IPO13 (importin 13)
- ITGB3BP (integrin subunit beta 3 binding protein)
- JMJD6 (jumonji domain containing 6, arginine demethylase and lysine hydroxylase)
- JPT2 (Jupiter microtubule associated homolog 2)
- KLHL21 (kelch like family member 21)
- NUS1P3 (NUS1 pseudogene 3)
- RECK (reversion inducing cysteine rich protein with kazal motifs)
- RPA3 (replication protein A3)
- SEC61A2 (SEC61 translocon subunit alpha 2)
- SH3BP5 (SH3 domain binding protein 5)
- TIAM1 (TIAM Rac1 associated GEF 1)
- TIMM9 (translocase of inner mitochondrial membrane 9)
- TP53BP1 (tumor protein p53 binding protein 1)
- TSPAN3 (tetraspanin 3)
- XBP1 (X-box binding protein 1)

Gene list: CPC006 HCC515 6H-ku 0060648 trihydrochloride-10.0
